Organism: Homo sapiens
Source: Enrichr library Drug Perturbations from GEO
Set type: genes differentially expressed after treatment with a drug or compound
Resource: http://www.ncbi.nlm.nih.gov/geo/

Up-regulated or higher (256):
AARS1 AKAP12 AKR1C1 ALDOA ANP32B APOC1 ASNS ATF4 ATIC ATP5MC3 ATP5PD ATRAID AVPI1 BEX3 BLVRB CARS1 CBX3 CCND3 CCT3 CCT4 CCT5 CDC25B CDC73 CEBPB CFL1
CHCHD2 CHORDC1 CHP1 CKLF CKS1B COX6A1 COX7A2 CRIP1 CSGALNACT1 CYC1 CYCS DARS1 DDIT4 DDX21 DNAJA1 DUSP1 DYNLL1 EDF1 EEF1D EEF2 EIF1 EIF2S2 EIF3D EIF3E EIF3F
EIF3M EIF4B EIF4EBP1 EMG1 ENTREP3 EPRS1 ESD FABP5 FBL FTH1 FTL GABARAPL2 GAPDH GARS1 GCLM GNAS GPRC5A GPX4 GTF3A H1-0 H4C3 HAX1 HMGB3 HMGN1 HMGN2
HSP90AA1 HSPA8 HSPA9 HSPE1 HTATSF1 HUWE1 IARS1 IMPDH2 INA IRAK1 ISCU JTB KARS1 KCMF1 KPNB1 KRT10 KRT81 KYNU LGR4 LITAF LOC728825 LRPPRC LXN MARS1 MATR3
MCM6 MICU2 MIF MIR1244-3 MMADHC MORF4 MORF4L2 MRPL3 MRPL42 MTHFD2 MTIF2 MXRA7 MYL12A NACA NAE1 NAP1L1 NARS1 NDUFAB1 NDUFB11 NGRN NHP2 NIPSNAP2 NME1-NME2 NOLC1 NONO
NOP53 NOP56 NPM1 NQO1 NSA2 NSMAF NT5C2 NUPR1 ODC1 PABPC3 PARK7 PCLAF PCNA PFN2 PHB2 PHGDH PKD1P1 PPIA PPP1CC PRDX1 PRIM1 PRKAR1A PSAT1 PSMA1 PSMA4
PSMA6 PSMB4 PSMD14 PTBP1 PTGES3 PTMA PTMAP5 RAN RBCK1 RBMX RCN1 RHEB RNPEP RNPS1 RPL10A RPL12 RPL13 RPL13A RPL15 RPL17 RPL18AP3 RPL19 RPL21 RPL23A RPL24
RPL27 RPL29 RPL3 RPL30 RPL32 RPL34 RPL36 RPL36A RPL37 RPL4 RPL41 RPL6 RPL7A RPL8 RPL9 RPLP0 RPLP0P6 RPS11 RPS14P3 RPS15 RPS15A RPS17 RPS18 RPS2 RPS21
RPS24 RPS25 RPS29 RPS3 RPS3A RPS4X RPS5 RPS6 RPS7 RPSA RSL24D1 S100P SARS1 SET SETP4 SLC1A5 SLC38A1 SMNDC1 SNF8 SNRPE SNX5 SOD1 SPCS1 SQSTM1 STRAP
SYNM TARS1 TCEA1 TESC THAP12 TM4SF1 TMSB10 TOB1 TOMM6 TRIB3 TRMT5 TUBA1B TXNL1 TXNRD1 TYMS UBA2 UBA52 UBB UFD1 UQCRB UQCRFS1 UQCRQ VAPA VBP1 VDAC2
VPS35 XPOT YARS1 YWHAE ZFR ZNF302

Down-regulated or lower (344):
ABCD3, ACADM, ACLY, ACSL4, ACTB, ACTR10, ACTR2, ADAM9, ADI1, ADM, AGR2, AHNAK2, AHSA1, AKR1B1, AKR1B10, ALCAM, AMIGO2, AMOTL2, ANXA1, ANXA2P2, ANXA3, ANXA5, AOPEP, AP2B1, APMAP,
APOBEC3B, ARF3, ARL4C, ARL6IP5, ARPC3, ARPC5, ASPH, ATOX1, ATP1A1, ATP1B1, ATP1B3, ATP5F1A, ATP5F1B, ATP5F1E, ATP5MC1, ATP5ME, ATP5PB, BCL2A1, BICC1, CALM2, CALR, CAMK2N1, CANX, CAPN2, CAPZA2,
CAV1, CAV2, CAVIN1, CCL2, CCN1, CCN2, CD24, CD44, CD59, CD63, CDC42SE1, CDC50A, CHMP2B, CLIC1, CLTC, COA3, COL4A2, COL5A1, COL5A2, CORO1C, COXFA4, CRYZ, CSRP1, CTPS1, CYB5A,
CYFIP1, CYP24A1, DAD1, DBI, DDOST, DDX3X, DDX5, DHX15, DKK1, DNAAF5, DNAJC12, DOCK4, DPM1, DSG2, DSP, DSTN, DYNC1H1, EID1, EIF1B, EIF3L, EIF4G2, ELK3, ELOC, ENO1, ERBIN,
FADD, FAM3C, FAT1, FBN2, FDFT1, FLNA, FN1, FNTA, FSTL1, FZD2, G6PD, GALNT1, GCNT3, GGCT, GLRX, GLS, GNG10, GNG11, GOLPH3, GTF2IP1, H3-3B, HACD2, HADHB, HERC2P9, HIGD1A,
HMGA2, HMGN3, HNRNPA1L2, HNRNPA1P10, HNRNPA2B1, HNRNPDL, HPCAL1, HPGD, HPRT1, HSD17B12, HSP90B1, HSPA1A, HSPA2, HSPA5, HSPB1, ID3, IER5, IGFBP4, IGFBP7, IL11, INPP5A, INSL4, ITGAV, JPT2, KCTD3,
KIFBP, KPNA2, KRT8, KTN1, LACTB2, LAMA5, LAMB1, LAPTM4A, LAPTM4B, LASP1, LBH, LIMS1, LOC100507328, LOXL2, LSM6, LYPLA1, MAD2L1, MAGED1, MAGOHB, MALL, MANF, MAP1B, METAP1, MGST3, MIR22HG,
MLLT11, MORF4L1, MPC2, MSMO1, MSN, MT1H, MT1HL1, MT1X, MT2A, MYL12B, MYOF, NAA50, NACA4P, NAV2, NBPF15, NDUFB1, NDUFB3, NDUFB6, NEDD4, NOMO2, NOP10, NPC2, NPTX1, NUAK2, NUCKS1,
ORC6, ORMDL2, OSBPL9, P4HB, PALLD, PARN, PCNP, PDCL3P4, PDIA3, PDIA4, PDIA6, PEBP1, PEG10, PERP, PFKFB3, PFKP, PFN1, PGK1, PHLDA2, PIK3C2A, PLK2, PLOD2, PLS1, PLS3, PMEPA1,
POLR2I, POLR2L, PON2, POTEKP, PPIB, PRC1, PRDX3, PRKDC, PRMT1, PRPF8, PRSS23, PSAP, PSME2, PYGL, RAC1, RAI14, RARS1, RHOC, RIN2, RND3, RNF11, RNF167, ROBO1, RPA3, RPL13AP6,
RPL39, RPLP1, RPN2, RPS23, RPS27A, RPS27L, RRS1, RSU1, RTN3, RTN4, S100A10, S100A4, S100A6, SARAF, SAT1, SCAND1, SCP2, SDCBP, SEC61G, SEC62, SELENOF, SERBP1, SERINC1, SERPINE1, SERPINE2,
SETD3, SLC16A4, SLC25A24, SLC26A2, SMURF2, SNRPF, SNRPG, SNX7, SPDL1, SPINT2, SPP1, SRP19, SRSF3, STK39, STRA13, SUMO2, SYPL1, SYT1, TAGLN2, TBCA, TCEAL4, TCEAL9, TFB2M, TGFBI, THOC7,
TIMCC, TIMM8B, TKT, TM9SF2, TM9SF3, TMED9, TMEM123, TMEM14A, TMSB4X, TNFRSF12A, TNPO1, TOMM7, TP53I3, TPD52L1, TPM1, TRAM1, TRIM16, TSC22D1, TSPAN13, TSPAN14, TUBA1A, TUBA4A, TUBB, TUBB3, TUBB4B,
TUFT1, U2AF1, UBA1, UBL5, UGDH, UGP2, UNC119B, USP9X, VCL, VDAC1, VIM, WDR11, WDR82, YPEL5, YWHAQ, YWHAZ, ZFAND6, ZMIZ1, ZMPSTE24

Set: lung cancer DB00928 human GSE29077 sample 2534
Study: GSE29077
